Induction Cardiomyocyte Proliferation Tm-683-Mouse GSE97729 1
Mus musculus, Enrichr library RNAseq Automatic GEO Signatures Mouse

Study: GSE97729
Set type: genes differentially expressed between conditions of a GEO RNA-seq study

Up-regulated or higher (250):
Aatf, Abca9, Abcc3, Abi3bp, Ace, Acta2, Adamts2, Adamts5, Adamtsl2, Adcyap1r1, Adgra2, Aff3, AI467606, Amd2, Angptl2, Antxr1, Anxa3, Anxa5, Apba1, Apoe, Arhgef26, Ark2c, Arl1, Arrb2, Arsk,
Aspn, Atl3, Atp7a, Atrnl1, Bace2, Bgn, Bmal1, C7, Calcrl, Calr3, Caml, Ccdc80, Ccl21a, Ccl3, Cd248, Cd34, Cd55, Cdc14a, Cdon, Cfh, Cilp, Clcn5, Cmklr1, Col14a1, Col15a1,
Col3a1, Col4a1, Col4a2, Col4a3, Col4a4, Col5a1, Col5a2, Col5a3, Col6a1, Col6a2, Col6a3, Col8a1, Col8a2, Colec12, Comtd1, Cst3, Cx3cr1, Dchs1, Dcn, Dhcr24, Dio2, Dpp4, Ecm2, Eeig2, Egfr,
Eln, Emilin1, Emp1, Endod1, Enpp6, Entpd1, F2r, Fads1, Fam171b, Fam76b, Fbln1, Fbln2, Fbln5, Fbn1, Fbn2, Fcrl2, Fibin, Fmod, Fndc1, Fndc3a, Frzb, Fstl1, Fzd2, Gal3st2c, Gas1,
Glb1l, Gli2, Gm20775, Gm29216, Gm45062, Gm5776, Gm6206, Golim4, Gpc6, Gpm6b, Gpr153, Gprin3, Gucy1a1, Gxylt2, Has2, Htra3, Ifngr1, Igf1, Igf2, Igfbp3, Igfbp7, Igsf10, Igsf3, Islr, Itga8,
Itgb1, Itih5, Kcne4, Kcnn3, Kcnt2, Kirrel1, Klhl42, Kpna2rt, Lage3, Lama2, Lama4, Lamb1, Lamc1, Lbr, Lhfpl2, Loxl1, Lrch2, Lrp1, Lrrn2, Lsp1, Ltbp4, Lum, Man1a, Manba, Map1a,
Matn2, Mecom, Medag, Megf10, Meox1, Mest, Mfap4, Mfap5, Mgp, Mmp2, Mmp23, Mmrn1, Mplkip, Mrc2, Naalad2, Niban1, Nid1, Nkd2, Nmrk2, Ogn, Olfm1, P4hb, Pcdh18, Pcdh9, Pcdhb13,
Pcdhb17, Pcdhga10, Pcolce, Pde10a, Pdgfra, Pdia6, Peg3, Pi15, Pi16, Plac9, Plxdc2, Pmepa1, Poglut3, Postn, Ppic, Prelp, Pkd2, Prmt2ip, Prss23, Ptgfrn, Ptk2, Pmp22, Rab23, Rab31, Rasa2,
Rbms3, Rbp1, Rpl29, Rpl34, S100a10, Scd1, Scd2, Scml4, Sdc2, Sdf4, Sec11a, Sec62, Selenop, Sema3d, Septin11, Serpinf1, Serpinh1, Sertad4, Sfrp1, Sfrp2, Sgce, Slc12a2, Slc28a2b, Slc2a9, Slit2,
Slit3, Smap1, Sparc, Spon2, Srpx2, Sulf1, Svep1, Sytl2, Taf6l, Tceal8, Tex264, Tfrc, Thbs4, Thsd7a, Timp2, Tm7sf3, Tmem237, Ube2i, Unc5b, Vcan, Vim, Xcr1, Ypel2, Zfp983, Zmym6

Down-regulated or lower (250):
Cnnm3, Cluh, Gm37102, Ulk1, Irak1, Clcn1, Gm10108, Trp53i13, Castor2, Hes1, Phf12, Ephb1, Alpk2, GM21750, Mypn, Dis3l2, Rbm38, Pim3, Arhgef15, Myh14, Igtp, Mknk2, Myo5b, Ufl1, Tmtc1,
Adgrl1, Naca, Gm43540, Zfand5, Akr1b1, Zfp229, Usp19, Madd, Yipf7, Sbk1, Kcnj2, Txnip, Ring1, GM21833, Ubqln4, Tspyl1, Pnpla2, Nr4a3, Msantd4, Timm21, Cdh4, Pbld2, Galnt15, Plaat3, Ccndbp1,
A330044P14RIK, Phospho1, Cd274, Gm11407, Med20, Ttc27, Ppm1f, Pla2g4e, Gm17131, Nudt13, Ggcx, Atpaf1, Slc6a8, Camta1, Acss1, Vmn1r65, Pdk2, Macrod1, Ptgr3, Vegfb, Mical3, Rnps1, Stk11, Tacc2, Hspb1,
Gabarapl1, Acsf3, Ubl4a, Gramd1b, Cul4a, Per2, Flnc, Zfp937, Ankrd40, Saa3, Plxnb1, Gm10709, Gm43498, Ky, Cep57, F830016B08Rik, Atcay, Sorbs1, Tbc1d30, Rdh14, RP23-220F20.2, Cacna1c, BC023105, Kif13a, Sirt2,
Fsaf1, Atp6v0a1, Ccdc25, Wnk4, Pde4c, Jpt2, Zfp36, Rtf1, Fgf16, 3425401B19Rik, Emc10, Gadd45a, Lgals4, Adamtsl4, Cnksr3, Nampt, Rhot2, Bkgd, Cds2, Zfand2a, Smarca4, Desi1, Acsl6, Plekhm2, Trim25,
Taf4b, Afg3l2, Cmtm5, Lrpprc, Lama5, Psme1, Casz1, Snapc2, Pcif1, Mid1ip1, Rpl34-ps1, Irgq, Ppfibp2, Dbp, Rab3ip, Gm37601, Fbrsl1, Akt2, Zfhx2, Cdc42ep3, Det1, Tti1, Prob1, Bhlhe41, Adh1,
Gm42718, Afg3l1, 9430038I01Rik, Slc10a1, Yrdc, Cpt1b, Wipi1, Gm9964, Ica1l, Lrrc24, Irx4, Bdh1, Larp1, Gal3st3, Tmem252, Coro6, Acacb, Agap3, R3hdm2, Optn, Gfod1, Itgad, Uqcrc1, Ripor1, Me1,
Iigp1, Klhl21, Stk39, Gkap1, Cobll1, Ube2d2a, Ubl7, Otud1, Atf1, Fign, Slc25a22, Rnf31, Fut2, Nav2, Vars2, Prxl2c, Gpr27, Sik3, Map7d1, BC025920, Irgm2, Mfn2, Ogdh, Zfp280d, Bag3,
Trim54, Csnk1a1, Mllt6, Gmip, Ppa1, Parvb, Dtnbp1, Ywhag, Taf1a, Ube2r2, Dynll2, Nr1d1, Dcaf11, Mocs1, Gm10762, Krt222, Gm4841, GM17555, Rnf123, Aldh2, Hk2, Hdac11, Scn5a, Rbm24, Tulp1,
Fbxo32, Garin4, Dpp10, Pfkfb3, Mef2d, Aktip, Gm45038, Hspa1a, Zc3h8, Usp2, Hif1an, Ubc, Dmpk, Tmem71, Prdm16, Cul3, Tal1, Dda1, Irs2, Ldb3, Shroom3, Snhg11, Wipf3, Pias4, Per3
